Organism: Homo sapiens
Source: KEA3, L1000FWD kinase drug targets library
Content: genes that change under drugs that target the kinase (L1000)

Genes (486):
AARS1, ABAT, ACKR3, ACLY, ACSL3, ACTA2, ACTC1, ACTG2, ADD3, ADGRF5, ADGRG2, ADM, ADO, ADRB2, AGT, AGTR1, AKR1C1, AKR1C2, ALDH1A3, ALDOC, ALOX15B, AMFR, ANGPTL4, ANP32E, ANXA10,
ANXA3, APLP2, APOC1, APOLD1, ARHGEF2, ARHGEF3, ARMCX3, ARMCX6, ARPC1A, ASAP2, ASNS, ASPM, ASS1, ATF4, ATF5, ATP5MF, AURKA, AURKB, BASP1, BBS1, BIK, BIRC5, BMP2, BUB1, C1QA,
C2CD2, C3, CA2, CALB1, CALD1, CALM1, CALML3, CAND2, CARS1, CAV1, CAV2, CBS, CCDC92, CCL18, CCL2, CCN1, CCNA2, CCNB2, CCNF, CCNI, CCPG1, CD24, CD320, CD36, CD55,
CD74, CD8A, CD9, CDC20, CDC45, CDCA3, CDH11, CDK1, CDKN3, CEBPG, CEBPZ, CENPA, CENPF, CENPU, CEP55, CHAC1, CHEK1, CHMP4A, CHMP6, CHP1, CHRDL1, CIAO3, CIT, CKS1B, CKS2,
CNN1, COCH, COL13A1, CPM, CPT1A, CRISP3, CRYAB, CRYBG1, CST7, CTSC, CTSK, CXCL1, CXCL13, CYP51A1, CYTIP, DARS1, DCN, DDX21, DES, DKK1, DLC1, DLGAP5, DNAJA3, DOK5, DPM3,
DSE, DSG2, DSP, DUSP4, DUSP5, DUSP6, EBP, ECHDC1, ECM1, ECPAS, ECT2, EFNB2, EFS, EGR3, ELF3, ELF5, ENAH, ENPP2, EPRS1, ERAP1, ETV1, F3, FABP5, FABP7, FAM3C,
FAP, FASN, FCGBP, FCHSD2, FGF9, FHL1, FIS1, FN1, FOSL1, FOXC1, FOXD1, FOXG1, FUCA1, FUS, FZD6, GABRE, GALNT6, GAPDH, GARS1, GATA3, GCNT3, GEM, GHITM, GINS1, GINS2,
GLUD1, GOT1, GPC1, GPRC5A, GPX1, GPX2, GPX3, GRB10, GRIA2, GSTO1, GTSE1, GZMA, GZMK, H2BC12L, H2BC5, HAMP, HBEGF, HEBP2, HJURP, HLA-DPA1, HLA-DRA, HLA-DRB1, HMGB2, HMGCR, HMGCS1,
HMGCS2, HMMR, HMOX1, HOXC10, HOXC6, HS3ST1, HSPA9, IARS1, ID4, IER3, IFI27, IFIT1, IGF2BP3, IGFBP5, IGHM, IL1RAP, ING2, INHBE, INPP5F, INSIG1, IRS2, ITGAE, ITGB1BP1, ITGB5, JUN,
KAZN, KBTBD11, KIF15, KIF20A, KIF23, KIF5C, KLRK1, KPNB1, KRT13, KRT14, KRT15, KRT17, KRT23, KRT5, LBH, LDB2, LDLR, LGALS3, LGALS3BP, LGR5, LMO3, LSR, LUM, LXN, LY6D,
LYN, LYPD1, MAD2L1, MAFF, MAGEA3, MAN2A1, MAP1A, MAP1B, MAP7, MARS1, MCM6, MCM7, MEIS1, MELK, MFAP3L, MICA, MICALL1, MKI67, MLLT11, MLPH, MMD, MMP1, MMP11, MMP12, MMP7,
MRPS16, MS4A1, MTHFD2, MUC4, MYBL1, MYCL, MYH10, MYH11, MYLK, NARS1, NBL1, NCAM1, NCAPG, NDRG2, NDUFA2, NDUFA7, NDUFB2, NDUFB6, NEBL, NEFL, NEFM, NFATC3, NFE2L2, NGRN, NIBAN1,
NINJ1, NLRP2, NOTCH1, NPY, NPY1R, NQO2, NR2F2, NR3C1, NR4A1, NSDHL, NT5E, NTS, NUPR1, OAS1, ODAM, OLFM4, OPTN, OXA1L, PBK, PCK2, PCP4, PDGFRA, PDGFRL, PDZD2, PECR,
PEG10, PEX11A, PFN2, PHGDH, PHLDA1, PHLDA2, PHYH, PIK3R1, PLAC8, PLAT, PLAU, POLE2, POLR2L, PRAME, PRKAR2B, PRKCA, PROM1, PRR4, PSAT1, PSCA, PSMB8, PTGDS, PTK2, PTRH2, PTTG1,
PYCR1, QKI, RAB27A, RAB38, RAB3GAP1, RACGAP1, RAMP1, RAMP3, RARRES2, RBX1, RELB, RETREG1, RFC3, RGS1, RGS4, RGS5, RIN2, RPA3, RPL31, RPP38, RPS4Y1, RRM2, RUBCNL, RUNX1, S100A2,
S100A9, S100P, SAMD4A, SAMSN1, SARS1, SCAND1, SCD, SCD5, SCRG1, SEL1L3, SERHL2, SERPINA1, SERPINB5, SERPINE2, SFRP1, SH3BGR, SHMT2, SHTN1, SIRT3, SKIC8, SLC1A4, SLC27A3, SLC29A1, SLC38A1, SLC38A2,
SLC39A14, SLC43A3, SLC7A1, SLC7A11, SLC7A5, SLIRP, SMAD1, SMAD3, SNAI2, SNRPG, SOX4, SOX9, SPAG4, SPARC, SPARCL1, SPATA20, SPINK1, SPRED2, SPRY2, SPRY4, SPTSSA, SRPRB, SRSF7, SST, ST3GAL5,
STC1, STC2, SYNM, TARS1, TBL1X, TCF4, TCF7L2, TCL1A, TF, TFF1, TFRC, TGFA, TGFBR2, TGFBR3, TGM2, THBS1, TIMP3, TLE1, TM4SF1, TMPRSS3, TMT1A, TNFSF10, TNNC1, TOP1, TOP2A,
TOX3, TPD52L1, TPSAB1, TPSB2, TRBC1, TRD, TRIB2, TRIB3, TRIM29, TSC22D1, TSC22D3, TSPAN13, TSPAN4, TSPAN6, TSPAN8, TTC3, TTK, UBE2C, UGCG, USP3, VAT1, VPS35, VRK1, VTCN1, WARS1,
WASHC4, WNT5A, WT1, WTAP, XCL1, XPOT, YARS1, YBX3, YWHAE, ZMAT3, ZNF589

Set: BRAF.LIMK1.NEK11.RAF1.SIK1 BRAF001 A375 24H:BRD-K09951645-001-02-7:0.625
